LRRC14
Homo sapiens, Harmonizome dataset CM4AI KOLF21J CRISPRi Gene Perturbation Atlas

leucine rich repeat containing 14. This gene encodes a leucine-rich repeat-containing protein. Alternate splicing results in multiple transcript variants. [provided by RefSeq, Dec 2012] (NCBI Entrez Gene Database, 9684)

Set type: gene perturbation
Association: gene-gene perturbation associations by differential expression of gene A following perturbation of gene B
Measurement: gene expression by RNA-seq

Increased expression (275):
LRRC66, POTEJ, VTCN1, ANGPTL5, MKNK2, KLF4, DCDC2B, RTN4RL1, COX6B2, SLC30A10, TFEB, CFAP52, LMOD2, PSMA8, SCARA5, PROKR1, SPHK1, CYP27B1, WDR93, MBOAT4, PRAM1, PON3, MUCL3, MRPL53, EFCAB12,
ALDH1A2, FLI1, MYOM2, C8orf48, MYBPC1, NEU4, LRG1, IL17RC, ADTRP, MSC, SYCP3, KCNJ1, LMO1, HCN2, KCNRG, FBLN7, YY2, LRRIQ4, NPIPA7, RTP1, PTK6, TAS2R19, CAP2, LGALS2, SP9,
GYS2, GSTT2, TMEM82, DPPA3, CRIP2, ANKRD34A, SUSD2, PTGFR, GALR3, TRPV3, CYP4F12, HAS1, BSX, HCST, LCN15, MOGAT3, SPACA5, UNC13C, LRRC8C-DT, GPR35, ACER1, OR6C68, TBC1D3L, KLB, STRIT1,
ASB5, DOK2, SPATA22, GCSAM, HTR3E, AANAT, AK6, MAP3K4-AS1, LY6L, MAJIN, DUSP29, TAFA3, MINAR2, TBXT, TCIM, SELE, ALDOB, TNFRSF11B, GATA4, UBE2QL1, KLHL33, IZUMO1, OR2A25, ZNF98, COL19A1,
PIGZ, PDE6C, ZNF524, SCGN, OR52H1, SLC35G5, RHOXF2, PCDHB10, DYNAP, NPIPB8, FGFBP2, C7, RGS22, CNTFR, S100P, C1QTNF7, PRRT4, UROC1, ERVFRD-1, SERPINE1, ANKRD7, SMIM22, DCAF12L2, FBXO39, PGR,
CABP7, PCDHGB1, MAGEA2B, OXGR1, EDN1, KRT17, PLA2G4E, TSPAN32, ASAH2, WFDC10A, RNF222, PLA2G2A, MAEL, KLHDC1, PRR15L, GMDS, RBBP8NL, MAGED4B, DNAH12, FIBIN, PTPN20, COX7B2, CCL15, RRH, LIME1,
KLK12, PPP1R14D, HOPX, GABRR1, IL36R, ITGA10, ZGLP1, S100A14, PLCL1, CXCR2, SLC6A17, GLT1D1, MESP1, SERINC4, C11orf16, CNGB3, ABCA4, NLRP14, KCNJ5, NPM2, ASCL5, SNAP91, LPO, TRAF3IP3, SHBG,
HEPACAM, LKAAEAR1, PITX2, PRR35, ITGA8, ITGAX, NR4A2, BTBD16, SETD5, ITGAL, CYP4B1, ITGAM, FXYD3, ANXA9, ADRA1B, ADAM12, LMX1B, IL23A, CASR, PPP1R3A, TMPRSS12, CLCNKA, HSD11B1, SMPD1, WNT10B,
TOP2A, MAGED2, HCLS1, FAM24B, EPSTI1, ATP6V1D, SLC66A1, ENPEP, AKIP1, UQCRB, DUSP1, SPOUT1, RNF7, ZBED11, FAM3C, TFB2M, SLC22A9, FBP1, TM4SF1, TMEM151A, HES4, CAMK1G, ULBP3, TOMM7, RDH16,
ZNHIT2, TKT, APOM, RASGRP3, ENOSF1, KCNJ8, AADACL3, MISO1, PBK, ARHGEF17, PIF1, ACADSB, FRMD6, MIS18BP1, PCNX2, GRID2, CYBRD1, SANBR, ATPAF1, KIF2C, ADAMTS1, PVALB, RBM15B, ARL4D, PPP1R17,
RHBDL2, TMEM59, STX8, WDR91, DCAF7, UBE2N, SNRK, CST3, GRAMD1B, AP3B1, RPS12, PDE4B, FABP5, MACROH2A1, RPL32, ZFYVE27, HSPBAP1, COMMD9, FBXL7, PLOD3, JPH1, OCLN, H2AC12, POT1, HAS3

Decreased expression (117):
- AP4B1 (adaptor related protein complex 4 subunit beta 1)
- MROH1 (maestro heat like repeat family member 1)
- AGER (advanced glycosylation end-product specific receptor)
- MAP6D1 (MAP6 domain containing 1)
- AP5S1 (adaptor related protein complex 5 subunit sigma 1)
- PLCXD3 (phosphatidylinositol specific phospholipase C X domain containing 3)
- EEF1AKMT3 (EEF1A lysine methyltransferase 3)
- PAQR8 (progestin and adipoQ receptor family member 8)
- CRYBB3 (crystallin beta B3)
- H3-3A (H3.3 histone A)
- RBM45 (RNA binding motif protein 45)
- HTR1E (5-hydroxytryptamine receptor 1E)
- MYL7 (myosin light chain 7)
- SAPCD1 (suppressor APC domain containing 1)
- NPPA (natriuretic peptide A)
- PANO1 (proapoptotic nucleolar protein 1)
- PRSS27 (serine protease 27)
- ZMYND15 (zinc finger MYND-type containing 15)
- OR6A2 (olfactory receptor family 6 subfamily A member 2)
- SPACA9 (sperm acrosome associated 9)
- H4C2 (H4 clustered histone 2)
- RECQL4 (RecQ like helicase 4)
- SP140L (SP140 like nuclear body protein)
- KCNAB3 (potassium voltage-gated channel subfamily A regulatory beta subunit 3)
- H3-7 (H3.7 histone (putative))
- HORMAD2 (HORMA domain containing 2)
- TSLIG3B (tRNA splicing ligase complex subunit 3B)
- SLC5A4 (solute carrier family 5 member 4)
- SCN4B (sodium voltage-gated channel beta subunit 4)
- PP2D1 (protein phosphatase 2C like domain containing 1)
- MPIG6B (megakaryocyte and platelet inhibitory receptor G6b)
- ANKFN1 (ankyrin repeat and fibronectin type III domain containing 1)
- CTRL (chymotrypsin like)
- RFLNB (refilin B)
- LSM12 (LSM12 homolog)
- NPIPB7 (nuclear pore complex interacting protein family member B7)
- ANKRD11 (ankyrin repeat domain 11)
- DEK (DEK proto-oncogene)
- ZYG11A (zyg-11 family member A, cell cycle regulator)
- GSTM4 (glutathione S-transferase mu 4)
- GP6 (glycoprotein VI platelet)
- SPSB1 (splA/ryanodine receptor domain and SOCS box containing 1)
- PLAGL1 (PLAG1 like zinc finger 1)
- BANK1 (B cell scaffold protein with ankyrin repeats 1)
- OGT (O-linked N-acetylglucosamine (GlcNAc) transferase)
- GPR3 (G protein-coupled receptor 3)
- TMEM234 (transmembrane protein 234)
- AKAP17A (A-kinase anchoring protein 17A)
- MPP2 (MAGUK p55 scaffold protein 2)
- MCM10 (minichromosome maintenance 10 replication initiation factor)
- NAPRT (nicotinate phosphoribosyltransferase)
- H2BC13 (H2B clustered histone 13)
- ZNF85 (zinc finger protein 85)
- H3C2 (H3 clustered histone 2)
- TTC13 (tetratricopeptide repeat domain 13)
- TCL1A (TCL1 family AKT coactivator A)
- XKR7 (XK related 7)
- APTX (aprataxin)
- LYRM7 (LYR motif containing 7)
- ZNF684 (zinc finger protein 684)
- STRIP2 (striatin interacting protein 2)
- DCAF13 (DDB1 and CUL4 associated factor 13)
- CLIP2 (CAP-Gly domain containing linker protein 2)
- RDH5 (retinol dehydrogenase 5)
- TIMM50 (translocase of inner mitochondrial membrane 50)
- ADM2 (adrenomedullin 2)
- TMCC2 (transmembrane and coiled-coil domain family 2)
- BMERB1 (bMERB domain containing 1)
- LRCH1 (leucine rich repeats and calponin homology domain containing 1)
- RASGEF1B (RasGEF domain family member 1B)
- CNR1 (cannabinoid receptor 1)
- DENND1C (DENN domain containing 1C)
- PXMP4 (peroxisomal membrane protein 4)
- ZNF512B (zinc finger protein 512B)
- DESI1 (desumoylating isopeptidase 1)
- UBQLN2 (ubiquilin 2)
- MAGI1 (membrane associated guanylate kinase, WW and PDZ domain containing 1)
- ZNF841 (zinc finger protein 841)
- SYTL5 (synaptotagmin like 5)
- CA10 (carbonic anhydrase 10 (inactive))
- DPYS (dihydropyrimidinase)
- HSPA4 (heat shock protein family A (Hsp70) member 4)
- RGS16 (regulator of G protein signaling 16)
- CRIPTO3 (cripto, EGF-CFC family member 3)
- OSCAR (osteoclast associated Ig-like receptor)
- SIPA1L3 (signal induced proliferation associated 1 like 3)
- CCNT2 (cyclin T2)
- UFL1 (UFM1 specific ligase 1)
- IRF2BPL (interferon regulatory factor 2 binding protein like)
- BPNT1 (3'(2'), 5'-bisphosphate nucleotidase 1)
- RAB31 (RAB31, member RAS oncogene family)
- CHGB (chromogranin B)
- TCAIM (T cell activation inhibitor, mitochondrial)
- UBE2G2 (ubiquitin conjugating enzyme E2 G2)
- SNX12 (sorting nexin 12)
- ACTR3B (actin related protein 3B)
- NUS1 (NUS1 dehydrodolichyl diphosphate synthase subunit)
- ZFP42 (ZFP42 zinc finger protein)
- SRPRA (SRP receptor subunit alpha)
- LYPLAL1 (lysophospholipase like 1)
- ATP2B4 (ATPase plasma membrane Ca2+ transporting 4)
- PLXNC1 (plexin C1)
- MIMS2 (mitochondrial inner membrane structural 2)
- ANKRD34B (ankyrin repeat domain 34B)
- TMEM218 (transmembrane protein 218)
- SLC38A10 (solute carrier family 38 member 10)
- MRM3 (mitochondrial rRNA methyltransferase 3)
- BRD4 (bromodomain containing 4)
- CLDND1 (claudin domain containing 1)
- GALNT2 (polypeptide N-acetylgalactosaminyltransferase 2)
- IDH1 (isocitrate dehydrogenase (NADP(+)) 1)
- DUSP22 (dual specificity phosphatase 22)
- HNRNPU (heterogeneous nuclear ribonucleoprotein U)
- H4C9 (H4 clustered histone 9)
- MARCHF3 (membrane associated ring-CH-type finger 3)
- CHST1 (carbohydrate sulfotransferase 1)
- CDC42EP1 (CDC42 effector protein 1)
